N-acetyl-L-aspartic acid-4125
Homo sapiens, Harmonizome dataset CMAP Signatures of Differentially Expressed Genes for Small Molecules

Set type: small molecule perturbation
Association: gene-small molecule associations by differential expression of gene following small molecule perturbation
Measurement: gene expression by microarray

Increased expression (98):
GK, THEMIS2, HR, SSPN, RSU1, IL1RAP, RNASE2, SRD5A3, COL13A1, ETV5, CYP4F12, AMELY, ADH7, RIN1, NDRG2, CRY2, CEP41, BTBD8, MN1, LPCAT4, MALL, MAPRE2, TFAP2B, SVIL, VAMP1,
SULT4A1, RPL35A, TUBB2B, CEACAM4, DLGAP4, PLAAT1, ATXN2L, RAB3IL1, LIMCH1, SIGLEC8, SNHG14, INHBC, OPCML, FGFR3, SLAMF7, GVINP1, ARAP1, DYM, LPCAT3, CACNB1, MX1, AQP3, PLXNC1, MYL4, ADAM22,
AFDN, CLCN6, NOL10, ADD2, ATP6V1B1, SERHL2, SVEP1, NCKIPSD, TUBBP5, SKAP1, ANK1, MOBP, SH3BP2, CBLIF, SPOCK2, SQSTM1, TLR2, ICA1, RGS10, GAS7, RRP12, CYP7B1, KRT75, DSC3, SASH3,
CDO1, NF2, MINAR1, VPS41, COL4A3, PRKAR1B, SPTA1, COL7A1, CFTR, PRPH2, GFAP, GK2, MAST3, FCAR, EPHB2, DLK2, PROZ, ZNF639, ARK2N, TFAP2A, TMOD1, DCC, KCNJ5

Decreased expression (97):
STARD3, OSGIN1, FEM1C, C19orf73, CIC, PIGQ, RUSC2, GUSBP3, CCDC69, KLF3, H3C6, FRK, TEP1, C5AR1, VEGFB, DYSF, GOLGA8B, FAM131A, PLEKHB1, SPSB1, ACTL8, TMEM53, ZNF652, IRF6, CFHR4,
KLF2, PARD6A, CUZD1, CLUHP3, TRIM16, PRR14L, TYRP1, ZNF551, PLXNA3, STX1A, PLEKHF1, XYLT1, PDE12, ADGRG2, SERPINA5, ABHD17B, FARP2, TAOK1, SPAG4, FKBP14, ZNF669, BCL9, CLCN5, ERN2, VPS9D1,
SPRR1B, TSNAXIP1, TNS2, CDADC1, DAGLA, KBTBD11, KRT13, ABLIM3, NPR3, RNF122, CENPO, BAHCC1, RGS20, ALG12, SUZ12P1, FBXL6, EHMT1, ATP6V0A4, STARD13, HCFC1, USP36, KCTD7, STK16, RHOBTB2, SEMA6D,
DDX54, HOXB2, GNG13, PPP2R3B, POU4F2, OPRPN, GINS4, CTAGE1, BRINP2, USB1, IFIT1, FMOD, GNAZ, R3HCC1L, SLC35F5, CD82, UCN, SGK2, LMNB2, H1-3, DDX6, ROBO3
